Organism: Homo sapiens
Source: Enrichr library LINCS L1000 Chem Pert
Set type: genes differentially expressed after treatment with a drug or compound
Resource: https://clue.io/

Up-regulated or higher (175):
ABCE1, ABI2, ABI3BP, ACSL1, ACTL7A, ADARB2, ADIPOR2, AKAP13, AKT2, AKT3, ALDH1L1, ALG6, ANGEL2, ANK1, ARHGAP33, ARID4B, ARID5B, ATP6V0E1, ATXN10, AVEN, BRD3OS, BTN3A2, C6orf15, CACNA1D, CALU,
CAND2, CASP1, CBLL1, CCDC102B, CCDC25, CCDC85B, CCDC86, CCHCR1, CCNB2, CD164, CDC25B, CDH8, CDS2, CEBPD, CENPN, CFI, CFLAR, CHD4, CHMP7, CHRD, CLPX, CMAS, COCH, COMT, COX7A2,
CRB1, CRH, CRYZ, CTSZ, CYP2A7P1, DCAF11, DCAF6, DEFB1, DENND2A, DGCR6L, DNAH6, DRD1, DST, DTL, DTX2, DUSP22, DUSP3, DYNC1LI2, EBP, EI24, EIF3A, EMC8, ENDOD1, ESM1, ETF1,
ETV2, FASTKD2, FBN2, FGA, FOXM1, FTSJ1, FZD9, GART, GFPT1, GJD2, GLO1, GPATCH8, GREM1, H2AC11, HBB, HDLBP, HERC5, HOMER2, HOXC5, HRH1, HS3ST3A1, HUS1, ICAM2, IDH1, IDH2,
IDUA, IFNW1, IFT122, IFT74, IFT81, IGF1R, IGHM, IL16, IL17RC, INPP5D, INSL3, INVS, IQCK, IQGAP1, ITGA2, ITPR1, ITSN1, KAT8, KCNA6, KCND2, KDM4C, MAGOHB, MAPK14, MARS1, MPC2,
MYO9B, NFATC4, NFIB, NFIL3, NOX4, NPAS1, NPAS2, NPFFR1, NPHS1, NPHS2, NPR2, NPY4R, NR0B1, NR0B2, NR3C1, NR3C2, NR4A3, NRP1, NVL, OGFRL1, OPTN, PACSIN3, PECR, PMS2P1, POU3F2,
PPFIBP2, PPIA, PRR14, PTK2B, PYCR3, RASA1, RNF34, RNPS1, SEMA3B, SPAG7, STAMBP, STK10, SYNE2, TAF1D, TAOK2, TBC1D1, TCF12, TCTA, TJP1, TM4SF1, TMED10, TP53, WHRN, ZNF10, ZNF430

Down-regulated or lower (299):
ARHGAP25, ARIH2, ASIC2, APPBP2, PHGDH, GABRG2, CLDN9, DPP6, GPAA1, HCN2, CASK, ATG12, DDOST, PTPN21, FAM149A, NPRL2, FERMT2, CHRNG, GFI1B, ALAD, GSTA1, ZC2HC1C, ANKRD12, MELK, FAM149B1,
SLC52A1, TRAM2, EPHA3, ACTB, CD86, HDAC6, KIF14, HOXC4, ADAM5, AMD1, FBXO9, UBE3B, ATP2C1, COL4A6, ADGRE3, CES3, GMPR2, HROB, NENF, ZNF83, PAICS, CDKL5, DYNC1H1, YJU2, DEPDC5,
MYL9, ARHGDIB, ADGRA2, CCNK, ANXA3, ZNF821, DCAKD, INF2, ANKLE2, ARSB, ZNF443, RAI14, WASF3, ANKRD36BP2, CYP2D6, PPIL2, CARMIL1, CNPY2, NQO2, DDX19A, AMACR, H2AC6, DNAJC1, NUSAP1, PSME2,
EPS8L2, OXCT1, JPT2, ANKHD1, ARRB2, AMH, CDC42EP2, FNBP1, ACSBG1, CIC, CLIC3, APBB2, ARL2, AKT1, CCR9, ALOX12, COA1, CD84, HMG20B, GTF3C2, GAS7, DEGS1, FRAT2, PTPRC, FXYD5,
EIF4EBP1, HSPH1, ATG4B, FGFR2, ASNS, CDC16, CDC14A, EXTL3, GOLGA7, H2AC8, GNPDA1, LPGAT1, FAM153A, COL11A2, ENPP1, GCAT, GPR25, CLIP2, GABPB1, GLP2R, GTF2H5, PXDC1, BLCAP, GUCY1A2, CEP290,
SGF29, CHD9, C7, AAK1, EGFR, NREP, H3C11, DBN1, HMGCS1, CCPG1, CHMP6, CRK, GUCA2B, CLPTM1, TGFBR2, RBM15B, CR2, TIMM17B, MIA2, FAM13A, ALX3, DHDDS, KIFBP, PUF60, ARL1,
ARHGEF40, FGF18, ARHGEF4, ALDH7A1, H2BC9, RRP8, COL10A1, AIP, CDC40, EGFL6, COL6A1, CDKN2D, CDH18, EML3, BABAM2, TFDP1, ARMCX5, BMP15, UBE3C, FN3KRP, SH3BP5, CENPA, ELMO1, GORASP2, MRM2,
FOLH1, CHAT, EVL, CDK17, GNAS, CHD7, APAF1, GYG2, RPN1, CCL18, H2AC4, MAIP1, ELOVL5, AQP1, CHMP1B, AP1M2, GTF2A1, ANO1, ASTN1, EIF4E2, TEDC2, DAXX, GPM6B, H2BC5, FUBP1,
CNTRL, LINC01565, CDC14B, ACOT13, HLA-DMA, RPL39L, DDX60, NNT, CYBA, CLU, CENPC, SACK1E, HMGCR, APC2, GAPDH, GATA3, ACTG1, FAM215A, BSPRY, LAGE3, HFE, BHLHE40, EMP1, ATP5MJ, ASB1,
ALOX12B, HAMP, CA4, ARMC8, KHDC4, ELF5, GPX7, RUVBL1, CFLAR, JMJD6, DDX18, EPHA4, IL1B, PTPN1, GNB3, IKBKE, ACRV1, HTATSF1, LSR, GMIP, DTNB, COBLL1, ADCY1, AKR1C1, ALOX5,
DSCC1, SMC4, FXYD3, CHRNA4, RAB11FIP2, GDF2, ARL4C, TNIP1, CASP10, GK, GDI2, GNA11, EED, ATP6V1D, LDB3, ARHGAP26, BOP1, GIP, ARHGAP19, COL5A1, ANO2, CEP72, GPATCH3, PIGB, CNN3,
DOK4, FRAT1, BACH1, GTPBP4, E2F3, ASXL1, ANXA5, CYP3A43, EIF3H, DGKA, GABRA5, BFSP2, APP, DUSP3, ATP6AP2, URI1, ARHGAP22, CADM4, ARTN, COX5B, STAT5B, EIF4G1, ABHD2, CD47

Set: CPC006 A375 24H-as605240-10.0
